Organism: Homo sapiens
Source: Enrichr library LINCS L1000 Chem Pert
Set type: genes differentially expressed after treatment with a drug or compound
Resource: https://clue.io/

Up-regulated or higher (66):
- CES1 (carboxylesterase 1)
- MSMO1 (methylsterol monooxygenase 1)
- PIK3CD (phosphatidylinositol-4,5-bisphosphate 3-kinase catalytic subunit delta)
- HP (haptoglobin)
- CEBPB (CCAAT enhancer binding protein beta)
- IGKC (immunoglobulin kappa constant)
- SC5D (sterol-C5-desaturase)
- SQSTM1 (sequestosome 1)
- MTSS1 (MTSS I-BAR domain containing 1)
- ELOVL6 (ELOVL fatty acid elongase 6)
- CRISPLD2 (cysteine rich secretory protein LCCL domain containing 2)
- BDH1 (3-hydroxybutyrate dehydrogenase 1)
- ERBB3 (erb-b2 receptor tyrosine kinase 3)
- NUPR1 (nuclear protein 1, transcriptional regulator)
- FADS1 (fatty acid desaturase 1)
- DIPK1A (divergent protein kinase domain 1A)
- HMGCR (3-hydroxy-3-methylglutaryl-CoA reductase)
- NOTCH1 (notch receptor 1)
- ABCC3 (ATP binding cassette subfamily C member 3)
- ETNPPL (ethanolamine-phosphate phospho-lyase)
- XIST (X inactive specific transcript)
- CTSB (cathepsin B)
- SCD (stearoyl-CoA desaturase)
- FGA (fibrinogen alpha chain)
- CFB (complement factor B)
- ACLY (ATP citrate lyase)
- IDS (iduronate 2-sulfatase)
- NPC1 (NPC intracellular cholesterol transporter 1)
- TF (transferrin)
- TCN1 (transcobalamin 1)
- FGL1 (fibrinogen like 1)
- NBPF10 (NBPF member 10)
- PROM1 (prominin 1)
- AKR1C1 (aldo-keto reductase family 1 member C1)
- IRS2 (insulin receptor substrate 2)
- EPAS1 (endothelial PAS domain protein 1)
- TKT (transketolase)
- FADS2 (fatty acid desaturase 2)
- GPX2 (glutathione peroxidase 2)
- TNFSF10 (TNF superfamily member 10)
- AKR1C2 (aldo-keto reductase family 1 member C2)
- DHCR7 (7-dehydrocholesterol reductase)
- WFDC1 (WAP four-disulfide core domain 1)
- EBP (EBP cholestenol delta-isomerase)
- ALDOC (aldolase, fructose-bisphosphate C)
- SGK1 (serum/glucocorticoid regulated kinase 1)
- AKR1B10 (aldo-keto reductase family 1 member B10)
- IDI1 (isopentenyl-diphosphate delta isomerase 1)
- FGG (fibrinogen gamma chain)
- FDFT1 (farnesyl-diphosphate farnesyltransferase 1)
- CYP51A1 (cytochrome P450 family 51 subfamily A member 1)
- ACAT2 (acetyl-CoA acetyltransferase 2)
- TNS3 (tensin 3)
- DDC (dopa decarboxylase)
- DST (dystonin)
- HMGCS1 (3-hydroxy-3-methylglutaryl-CoA synthase 1)
- VAT1 (vesicle amine transport 1)
- SQLE (squalene epoxidase)
- LSS (lanosterol synthase)
- TFPI (tissue factor pathway inhibitor)
- FDPS (farnesyl diphosphate synthase)
- HSD17B11 (hydroxysteroid 17-beta dehydrogenase 11)
- NSDHL (NAD(P) dependent 3-beta-hydroxysteroid dehydrogenase NSDHL)
- TGM2 (transglutaminase 2)
- SH3BP4 (SH3 domain binding protein 4)
- CYTH1 (cytohesin 1)

Down-regulated or lower (42):
- ANXA1 (annexin A1)
- ATP6V1D (ATPase H+ transporting V1 subunit D)
- BIRC5 (baculoviral IAP repeat containing 5)
- BTG3 (BTG anti-proliferation factor 3)
- CBR3 (carbonyl reductase 3)
- CD320 (CD320 molecule)
- CDC20 (cell division cycle 20)
- CDK1 (cyclin dependent kinase 1)
- CKS2 (CDC28 protein kinase regulatory subunit 2)
- COL15A1 (collagen type XV alpha 1 chain)
- COL1A1 (collagen type I alpha 1 chain)
- COL1A2 (collagen type I alpha 2 chain)
- COL3A1 (collagen type III alpha 1 chain)
- DCPH1 (damage control phosphatase 1)
- DIRAS3 (DIRAS family GTPase 3)
- DPT (dermatopontin)
- EZH2 (enhancer of zeste 2 polycomb repressive complex 2 subunit)
- GINS1 (GINS complex subunit 1)
- GJA1 (gap junction protein alpha 1)
- GLIPR1 (GLI pathogenesis related 1)
- H1-2 (H1.2 linker histone, cluster member)
- KIF20A (kinesin family member 20A)
- LAMA3 (laminin subunit alpha 3)
- LUM (lumican)
- MCUB (mitochondrial calcium uniporter dominant negative subunit beta)
- MRPS16 (mitochondrial ribosomal protein S16)
- MYCBP (MYC binding protein)
- MYOF (myoferlin)
- NID2 (nidogen 2)
- POSTN (periostin)
- PSPH (phosphoserine phosphatase)
- PTTG1 (PTTG1 regulator of sister chromatid separation, securin)
- RFC5 (replication factor C subunit 5)
- SCUBE2 (signal peptide, CUB domain and EGF like domain containing 2)
- SLC26A2 (solute carrier family 26 member 2)
- SMAD1 (SMAD family member 1)
- SMS (spermine synthase)
- STK17A (serine/threonine kinase 17a)
- TAX1BP3 (Tax1 binding protein 3)
- TOP2A (DNA topoisomerase II alpha)
- TSPAN13 (tetraspanin 13)
- UBE2C (ubiquitin conjugating enzyme E2 C)

Gene set: LJP006 HEPG2 24H-MK-2206-10
